A-CA-04-2009(H1N1)_48Hour_None_GSE37571
Homo sapiens, Harmonizome dataset GEO Signatures of Differentially Expressed Genes for Viral Infections

Study: GSE37571
Link: http://www.ncbi.nlm.nih.gov/geo/query/acc.cgi?acc=GSE37571
Set type: virus perturbation
Association: gene-virus associations by differential expression of gene following viral infection
Measurement: gene expression by microarray

Increased expression (300):
ZNF281, VEGFC, NFKB2, GBP3, ADAM8, GBP4, TOLLIP, ANKRD13C, PMAIP1, CA2, CAMKK2, CXCL10, PVR, SERPINA12, INSIG2, TP53BP2, PRKCE, LARP6, UBQLNL, IFI16, MED10, LOC400794, ELOA, MEF2D, MYO1B,
LGALS9C, CRY1, TXLNG, CCL5, MAFG, ZNF639, TAL2, AK1, SRP19, PSMD14, SRPRA, FGF18, RCC1, TMEM41A, IL22RA1, MRPL13, IFI27, CARINH, TCEAL3, MAMDC4, HSPBAP1, CACNA1I, TNF, NPAP1, ZNF598,
HLA-F, MAPK8, HSPA6, NEAT1, CXCL11, VEGFA, CDCP1, LOC399491, APOL3, UFM1, FAM27E5, AK2, MAP1LC3B, GPKOW, ISL2, TNFRSF10B, HLA-J, TAF3, CCDC137, PLEKHH3, LIPA, IFITM4P, IL23A, IGSF1, LMO7,
BPIFC, TICAM1, LAMC2, G0S2, BBX, SERPINB2, WNK4, HSP90B1, PLAAT4, C1R, SPHK1, GALNT5, TNFAIP6, NDUFAF2, PHLDA2, GRAPL, HLA-E, CLDN6, CFHR4, ESF1, TMEM38B, DOT1L, SARS1, SPRR2D, CCDC85C,
C1S, IFI6, BCL2A1, POP7, SEMA3A, HHEX, TSEN15, LACC1, CHMP4B, LOC100130938, GLRX2, PMS2P3, IRF9, KRT2, TPI1, LOC93622, MAFF, LAMP3, NFE2L3, MT2A, NCOA7, OGFOD1, BLOC1S6, TNFSF15, ATF3,
LRRC37B, IL1RN, PCDHB14, LAT2, MIR155HG, MMD, PARP14, TJP1, NECAP1, KRTAP4-4, MMP9, B4GALT5, RHBDD3, SELENOF, SEZ6L, SELENOT, ZNF365, UBQLN2, SUSD1, GADD45B, PTPN12, HLA-A, ZNF560, HLA-B, ATP6V0B,
ADRA1B, NCF2, RIPK2, POT1, UBE2B, CEACAM1, SHFL, PLAU, MACC1, EID2B, MTAP, FBXO16, ZNF592, SCARB2, TXN, UBE2Z, RASGRP3, CCDC86, ARHGAP26, SNAP23, S100A3, RFC2, WNT4, TMEM156, NFE2L1,
EDC4, EPPIN-WFDC6, MSANTD4, PPM1K, HLA-DQA2, HSPA12A, JAK2, NDUFAF5, PARP2, TRIM8, FAM174C, ATP1B3, BCAR4, CD69, PLSCR1, PLK3, MMP1, ATAD3A, HES4, ANKRD11, CCL22, NFX1, TMEM158, OGFRL1, CTSS,
KLHL13, BCL7A, SLC45A3, ISG20, MRPL32, BLZF1, PABPN1, FA2H, LIN37, GFPT1, PSMC6, AFAP1L1, NPB, TMEM154, F2RL1, TRIM33, TTC1, TAX1BP1, TRAT1, AXIN1, ETV5, SYVN1, RABEP1, ABHD4, MKNK2,
TMEM126B, ACSBG2, CBLL1, SMAD3, UTP23, GSG1, E2F7, TRIM22, RAB11FIP1, E2F4, ARHGEF28, IL15RA, TMEM132A, CD274, CSGALNACT2, MT1E, FBXO27, FLAD1, ZNF195, UBE2L3, DNTTIP2, RIT1, STYK1, TCEAL6, CCDC47,
SH3BGRL3, AKIRIN1, DUSP14, ATAD3B, PHLDB2, BTC, ITPRIP, SNRPN, DCSTAMP, MDFI, FOSL1, ADAR, MYO1E, PPP2CA, VMA21, TES, PHF11, H2AC7, EPCAM, CRACD, SLC39A8, ZC3HAV1, CEACAM6, DTX3L, STGC3,
HSPB9, PTPRZ1, SLC1A1, ATP1B1, PML, SDR16C5, COL13A1, RGS16, MBD1, RB1CC1, SERPINE2, ARL14EP, GGT2P, PNPT1, POLR2F, AP3M2, BBC3, ZNF609, DUSP5, NPLOC4, GADD45A, GPC6, HLA-DOA, FRMD4B, CRYBB2

Decreased expression (300):
PABPC1, CTSF, RPL22, AQP5, FLJ38773, CIT, EEF1A1, KLK7, RNFT1, CFAP68, ANP32E, BKGD, VSIG10, DIAPH1, STRADA, ADH5, TUBB3, DPY19L1, TM2D1, CCNI, KRT8, PLEKHS1, PCM1, CYP24A1, KAT2B,
TPX2, ARB2A, PALLD, APMAP, PHKA2, LOC100422737, CNPY3, SH3GL3, SYNE2, ANAPC4, TIMM21, EFHC1, UGGT2, AIF1L, ERP27, ECI2, CLSTN1, IFT80, TRIM66, TPT1, CXXC4, MLPH, AMBP, SULF2, KIAA0930,
MANSC1, IPO5, ZNF708, TRIB2, ASAP3, FITM2, PFKM, RAB40B, LTBP1, PTPN18, SH3YL1, PIR, ROPN1, PPM1G, IMPA2, KCNIP3, RPSA, C16orf95, ROBO1, KATNAL2, AGFG2, FBXL17, KRT15, SERPINA5, GNAQ,
ACTR3BP2, SMOC2, SPON2, LRRC73, PCYOX1L, PMEL, FUZ, PCYOX1, PDCD2, CAPN6, MTHFR, EBPL, ACE, PPP2R3A, NAT14, PHOSPHO2-KLHL23, DPYSL5, NSF, PATJ, DEMA1, SEC11A, WDR11, KIAA1549L, LOC390705, INPP5K,
SORT1, EIF4B, PI15, DUSP13B, NDRG4, AQP3, METTL2B, UGP2, PPIP5K2, CPM, OLFML2A, LRP4, ODF2L, NUCKS1, VTCN1, MAGT1, LASP1, AIFM1, TGOLN2, LOC100133050, PRP4K, KIRREL1, MFF, CPD, MMAA,
HNRNPUL2, CAST, RCAN2, GID8, CRYGS, PSMA3-AS1, RRM1, LOC100506098, HMGN2, SRCIN1, RSU1, FBP1, CCDC25, KIF4A, REPS2, CHFR, RTN3, CLSTN2, EFCAB11, DBT, GNL1, TCP1, TMEM74B, MEIOC, POLH,
AHNAK, DNAAF9, MAL, SERPINB6, LOXL2, MSL3B, KIF18B, NISCH, HOOK3, USP9X, FAM20A, DNAJC18, COMMD6, UGT2B10, SLC25A42, MESP1, DLG5, EFR3A, TBC1D16, HS6ST1, TSPAN2, CHURC1, NBEA, SRPK1, GDI2,
HNRNPA1, SLC27A1, RPLP0, TRIP12, NNT, ATRX, GTF2I, TOP1MT, CCNO, GTF2A1, LEMD1, H2AX, LINC00623, ATP2A2, MGST2, PAM, ENDOD1, TRPC1, DDX43, CUL4A, HCAR3, PDK3, TRAPPC6A, STRAP, SHF,
PBLD, PLCE1, HADHA, CCDC14, SLC6A6, CYBRD1, POMT1, ACAT2, RPS2P32, ALDH2, ADD3, AGBL5, NPEPPS, MVD, IL1R1, TMEM106C, GPR161, GGA2, RILPL2, ZNF33A, RB1, H3C7, HEATR1, ARHGEF10L, ITGB6,
TPM2, GCLC, AP1M1, DMXL1, SGSM3, IVNS1ABP, ARMC10, MFAP2, ELAC2, MME, KRT14, DDX6, HNRNPD, DPY19L1P1, ATP8B3, PAPSS1, AOPEP, RPL39, NOA1, EEF2, CYB5D2, KRIT1, METTL5, FXYD3, APEX1,
TUBE1, FARP1, BTBD8, KLHDC2, RPL23A, AKR1C3, WDR86-AS1, ACTG1, FOXO4, CUL7, NREP, FADS2, ZHX3, SLC44A3, NAA40, ASMTL, ELMOD2, ZNF211, H1-4, KCTD19, AR, KRT1, SYTL2, TAF7L, PRC1,
COPG2, POGZ, CFAP95, RPL5, CFI, ZNF226, EPHA7, GCSH, PPP2R5C, TMEM181, PRR15L, KCNH7, MCF2L, FAM20C, MED25, KIRREL2, WASF1, SPP1, TRAPPC11, XPO7, IGFBP5, CRYM, RIMS1, LSM2, RWDD1
